Gene list: CPC006 A673 6H-BRD-K00317371-10.0
Species: Homo sapiens
Database: Enrichr library LINCS L1000 Chem Pert
Set type: genes differentially expressed after treatment with a drug or compound
Resource: https://clue.io/

Up-regulated or higher (81):
- ABCA1 (ATP binding cassette subfamily A member 1)
- ADAP2 (ArfGAP with dual PH domains 2)
- ADCYAP1 (adenylate cyclase activating polypeptide 1)
- ADH5 (alcohol dehydrogenase 5 (class III), chi polypeptide)
- AKT3 (AKT serine/threonine kinase 3)
- AOX1 (aldehyde oxidase 1)
- AP1M2 (adaptor related protein complex 1 subunit mu 2)
- AP2S1 (adaptor related protein complex 2 subunit sigma 1)
- APOC4 (apolipoprotein C4)
- ARHGAP25 (Rho GTPase activating protein 25)
- ARHGAP35 (Rho GTPase activating protein 35)
- ASGR1 (asialoglycoprotein receptor 1)
- ASGR2 (asialoglycoprotein receptor 2)
- ASH1L (ASH1 like histone lysine methyltransferase)
- ATP2B2 (ATPase plasma membrane Ca2+ transporting 2)
- ATXN2L (ataxin 2 like)
- AURKA (aurora kinase A)
- BAX (BCL2 associated X, apoptosis regulator)
- BHLHE40 (basic helix-loop-helix family member e40)
- BNIP3L (BCL2 interacting protein 3 like)
- BRCA2 (BRCA2 DNA repair associated)
- BTF3P11 (basic transcription factor 3 pseudogene 11)
- C5 (complement C5)
- C6orf62 (chromosome 6 open reading frame 62)
- CACNB2 (calcium voltage-gated channel auxiliary subunit beta 2)
- CARMIL1 (capping protein regulator and myosin 1 linker 1)
- CASP6 (caspase 6)
- CAV2 (caveolin 2)
- CD4 (CD4 molecule)
- CDC45 (cell division cycle 45)
- CDK10 (cyclin dependent kinase 10)
- CFH (complement factor H)
- CHCHD7 (coiled-coil-helix-coiled-coil-helix domain containing 7)
- CHGA (chromogranin A)
- CLDND1 (claudin domain containing 1)
- CLTB (clathrin light chain B)
- CNPPD1 (cyclin Pas1/PHO80 domain containing 1)
- COL2A1 (collagen type II alpha 1 chain)
- COMT (catechol-O-methyltransferase)
- COPZ2 (coat protein complex I subunit zeta 2)
- CPN2 (carboxypeptidase N subunit 2)
- DPM2 (dolichyl-phosphate mannosyltransferase subunit 2, regulatory)
- DYRK2 (dual specificity tyrosine phosphorylation regulated kinase 2)
- ECEL1 (endothelin converting enzyme like 1)
- EDA2R (ectodysplasin A2 receptor)
- EN1 (engrailed homeobox 1)
- ERVMER34-1 (endogenous retrovirus group MER34 member 1, envelope)
- ESR1 (estrogen receptor 1)
- ETF1 (eukaryotic translation termination factor 1)
- FN1 (fibronectin 1)
- FPGS (folylpolyglutamate synthase)
- HOMER2 (homer scaffold protein 2)
- HTR5A (5-hydroxytryptamine receptor 5A)
- HYMAI (hydatidiform mole associated and imprinted)
- ICAM3 (intercellular adhesion molecule 3)
- IFNAR1 (interferon alpha and beta receptor subunit 1)
- IFT81 (intraflagellar transport 81)
- ITCH (itchy E3 ubiquitin protein ligase)
- KCND3 (potassium voltage-gated channel subfamily D member 3)
- KCNS3 (potassium voltage-gated channel modifier subfamily S member 3)
- LINC01587 (long independently transcribed non-coding RNA 1587)
- MAP2K2 (mitogen-activated protein kinase kinase 2)
- MMP1 (matrix metallopeptidase 1)
- MNAT1 (MNAT1 component of CDK activating kinase)
- NOP14-AS1 (NOP14 antisense RNA 1)
- OGT (O-linked N-acetylglucosamine (GlcNAc) transferase)
- PCM1 (pericentriolar material 1)
- PKIG (cAMP-dependent protein kinase inhibitor gamma)
- PLXDC1 (plexin domain containing 1)
- PODNL1 (podocan like 1)
- PTPN6 (protein tyrosine phosphatase non-receptor type 6)
- RAB27A (RAB27A, member RAS oncogene family)
- SLC25A46 (solute carrier family 25 member 46)
- SMC1A (structural maintenance of chromosomes 1A)
- SMC3 (structural maintenance of chromosomes 3)
- TAOK1 (TAO kinase 1)
- TMEM267 (transmembrane protein 267)
- TRIM13 (tripartite motif containing 13)
- TUBB6 (tubulin beta 6 class V)
- UBE2C (ubiquitin conjugating enzyme E2 C)
- ZNF287 (zinc finger protein 287)

Down-regulated or lower (82):
ABR, ACTB, ADAM17, AGK, AMELX, AMPD3, AP3S2, APEX1, ARHGEF40, ATG12, ATP2C1, ATP5MJ, C2CD2L, CALB2, CCDC33, CCDC40, CD163, CDC42SE1, CELF2, CENPE, CHRNG, CLOCK, COL1A2, COL5A1, CTAGE11P,
DAXX, DCAF8, DCP1A, DCPS, DCUN1D2, DENND1C, DENND2D, DPT, DTNA, ECPAS, EGR1, EIF2B3, ELP3, ENGASE, EVL, FFAR2, GATA3, GRM5, HAUS5, HAVCR1, HIRA, HK2, HOXA2, HSPB1, IDS,
ITGB3BP, ITPKA, KAT6A, KCNQ2, KIAA0319L, LONP2, MPZL1, NPAS2, NPC1, NPR2, NR4A3, NRAS, NRIP3, NUP62, PDHX, PHKA1, PLEKHH3, PPID, PRUNE1, PTPN13, QTMAN, RPL28, SMARCC1, SMYD3, TBC1D1,
TBKBP1, TLR5, TNFAIP8, TRAPPC3, USP15, XPNPEP2, ZNF329
